Glycans Dissected Cas9-Engineered Organotypic GSE148284 1
Homo sapiens, Enrichr library RNAseq Automatic GEO Signatures Human

Study: GSE148284
Set type: genes differentially expressed between conditions of a GEO RNA-seq study

Up-regulated or higher (250):
ABCA2, ABCC5, ACAP3, ACLY, ACO1, ACSF2, ADAM23, AHSA2P, AKR1B10, AKR1C1, AKR1C2, AKR1C3, ALAD, ALDH2, ALDH4A1, ALDH7A1, ALDOC, ALOX15B, ALS2CL, ANO9, APMAP, ARAP1, ASAP3, ATG16L2, ATP1A1,
ATP1B3, ATP9A, BCL6, BEX3, C1orf21, CA12, CALR, CBR1, CCDC88B, CCNL2, CD109, CDHR1, CDK5RAP3, CDKN2B, CLCA2, CNTN1, COL27A1, COL4A5, COL7A1, CPNE1, CPS1, CRAT, CRELD1, CRELD2, CROCC,
CUL9, CXCL14, D2HGDH, DAPL1, DBI, DDB2, DDOST, DNAAF9, DQX1, EBP, EEF2K, EFEMP1, EIF4A2, ELMO3, EPHA1, EPHB6, ERGIC3, ERMP1, EVL, FADS2, FASN, FAT2, FBXO2, FDFT1, FDPS,
FDXR, FGFBP1, FGFR3, FKBP5, FLRT3, FRMD4A, G6PD, GALNT11, GBP6, GGH, GGT7, GJA1, GJB6, GLMP, GNAO1, GOLGA8A, GOLGA8B, GPNMB, GPR15LG, GPSM2, GRN, GSR, GSTA4, HADHB, HMGN3,
HSP90B1, HSPA1B, HTRA1, IDH2, IGSF8, IL17RE, KIAA0319L, KIAA1217, KIFC2, KLF9, KLHL4, KREMEN1, LAMA5, LAMB2, LAMP1, LENG8, LGALS1, LIPA, LPCAT3, LPIN3, LRIG3, LSS, LTB4R, MAF, MAGED1,
MAN2B1, MANBA, MANF, MAP3K6, MGST1, MICALL2, MLLT3, MMP24OS, MMP28, MOSPD3, MR1, MRC2, MSLN, MTMR11, MTSS2, MVD, MXD4, MXRA5, MYCL, NAV1, NDRG1, NDRG3, NFASC, NHERF1, NOTCH3,
NRBP2, NRP1, NSG1, NSUN5P1, OLFML2A, P4HA1, PAK6, PAN2, PANK1, PCDHGB5, PCSK9, PCYOX1L, PDE4DIP, PDIA3, PDIA4, PDIA6, PGAP1, PGD, PIK3IP1, PIK3R2, PILRB, PLA2R1, PLEKHG5, PLTP, PLXNB1,
PNISR, PROCR, PRXL2A, PTK7, PTPN6, PTPRZ1, PXMP4, RAB3D, RAB7B, RALGDS, RBL2, RFX5, RHBDF1, RIN1, RNF128, ROBO1, RPS12, RPS19, RPS21, RPS9, RSRP1, SC5D, SCARB1, SCPEP1, SEMA3F,
SEMA4B, SESN1, SESN3, SEZ6L2, SH2B1, SHC1, SIAE, SIRPB2, SLC26A6, SLC2A1, SLC2A4RG, SLC35D1, SLC47A2, SLC67A1, SLC6A8, SLC9A3, SMO, SMPDL3A, SRGAP3, SSH3, STEAP2, SUGCT, SULF2, SYT8, TBC1D8,
TCIRG1, TGFBI, THBD, TKT, TM9SF4, TMC4, TMEM63C, TNFRSF21, TNFRSF25, TNIK, TNNI2, TP73, TRERF1, UGT1A6, USH1G, VANGL2, VAV3, WASH5P, WBP1, WLS, XYLT2, ZBTB16, ZHX3, ZMYM3, ZNF395

Down-regulated or lower (250):
AARS1, ABL2, AC025335.1, ACP7, ADAM8, ADAMTS1, ALDH1A3, AMIGO2, ANXA11, ANXA3, ARHGEF2, ASAP2, ASNS, ASPRV1, ATF3, ATF4, ATG9B, ATP6V1C2, AVPI1, AZGP1, B3GNT3, BNIP3L, BPGM, C15orf62, CAMK2N1,
CAMSAP2, CARD18, CARS1, CBS, CBX4, CDC42EP3, CDCA7L, CDSN, CEACAM6, CHAC1, CHD1, CHIC2, CLDN4, CLIC5, CLIP4, CNST, COPB1, COXFA4L3, CPEB4, CRCT1, CSGALNACT2, CTH, CYP4F11, CYSRT1, DCUN1D3,
DDIT3, DEFB103A, DEFB103B, DUSP16, DUSP4, E2F7, EIF4EBP1, EMP1, ENC1, EPB41L4B, ESYT3, FAM13B, FCHSD1, FLG, FLG2, FUT3, GARS1, GCOM1, GFPT1, GJB4, GLRX, GPAT3, GPSM1, GPT2, GRB7,
GRPEL2, GSDMA, HAP1, HBEGF, HDAC9, HERPUD1, HMOX1, HPGD, HSPA13, IARS1, IDS, IFRD1, IGFL1, IL18, IL1A, INPP4B, IRS2, ITPRIP, ITSN2, JDP2, KCNK1, KDM7A, KIAA0040, KLHL21, KLK6,
KPRP, KRT18, KRT23, KRT78, LARP6, LCE1A, LCE1B, LCE1C, LCE1D, LCE1E, LCE1F, LCE2A, LCE2B, LCE2C, LCE2D, LCE3C, LCE3D, LCE3E, LCE6A, LCN2, LMO7, LNX1, LRAT, LRATD2, LRRFIP2,
MACC1, MAFB, MAFF, MAP1LC3B, MAP3K9, MAPRE2, MARS1, METRNL, MMP15, MTHFD1L, MTHFD2, MXD1, MYO5B, NCCRP1, NDRG2, NLRP10, NUPR1, OCLN, OXSR1, PANK3, PCDH1, PDP1, PGBD5, PHLDB2, PIM1,
PLA2G2F, POF1B, PPIF, PPP1R15A, PPP1R15B, PRDM1, PSAPL1, PSAT1, PSG5, PSG7, PSPH, PXDC1, PYCR1, RAB11FIP1, RAB32, RAET1G, RAPGEF2, RASGEF1B, RDH13, RGS2, RIPK2, RNASE7, RNF103, RNF223, RNF39,
RP1-20N18.10, RRAS2, RUSC2, S100A7, S100A7A, S100P, SBSN, SCNN1A, SDCBP2, SEPTIN3, SERPINA12, SERPINA9, SERPINB1, SESN2, SH3KBP1, SHF, SLC10A6, SLC15A1, SLC31A1, SLC39A14, SLC39A8, SLC6A14, SLC6A9, SLIT2, SLURP1,
SMPD3, SMURF2, SNX9, SOWAHC, SOX9, SPAG1, SPECC1L, SPESP1, SPIRE1, SPNS2, SPRED2, SPRR4, SSH1, STC2, STK10, STS, SYBU, SYTL2, TARS1, TCHHL1, TEAD1, TMCC1, TMEM45B, TMEM86A, TRIB3,
TRIM16, TRPV3, TTC9, TUBA1A, UBASH3B, UBL3, UGCG, ULBP1, UPP1, USP2, USP38, USP53, USP6NL, VEGFA, WARS1, WASL, WFDC12, XBP1, YARS1, YOD1, ZBTB38, ZCCHC8, ZNF165, ZNF426, ZRANB1
